Organism: Homo sapiens
Source: Enrichr library LINCS L1000 Chem Pert
Set type: genes differentially expressed after treatment with a drug or compound
Resource: https://clue.io/

Up-regulated or higher (6):
ADH5 KDM3A C5 EPS8L2 PTK2B CEP104

Down-regulated or lower (2):
ATP9A, ATXN10

Gene list: CPC014 MCF7 6H-g5797-10.0
